CHD1 (DataSet_03_407)
Homo sapiens, KnockTF

Method: differential expression after knockdown or knockout of a transcription factor or cofactor; direction is not given

Most changed genes, in the source's order (500):
C6orf15, MYO7B, EPS8L3, TMEM176A, KRT23, HNF4A, CDX1, CEACAM6, KCNN4, S100A6, DPEP1, TRIM31, MUC13, GJB3, MEP1A, CDH17, CEACAM5, SNTB1, MUC12, GSTP1, CELF2, MUC17, ANXA3, TLR4, CXCL14,
CYBA, TGFBI, SLFN11, GPRC5A, GDA, CXCL3, HOXB8, RIPK3, LGALS4, COXFA4L3, TIMP1, ANXA2, LY6G6D, ME3, CD44, GPX2, ARHGDIB, MMP2, GPR15LG, SERPINB1, LGALS3, PRSS3, CDX2, TRIM15, MYEOV,
GALC, RND3, SMIM24, LOC730102, GJB4, MSLN, WNT11, EREG, PHGR1, KRT15, FAM3D, NR1I2, ATP10B, OLFM4, CCL15, NOX1, SKAP1, LEFTY1, PHF11, CAPN8, TSPAN8, ARL14, DACT1, SLC14A1, ADAM19,
CLRN3, PLBD1, KLK10, HOXB5, TNS4, FUNDC1, GUCY2C, KRT19, CA3, PYCARD, PLSCR4, GSTM4, PTPRO, HKDC1, FOXA3, SEMA5A, CCN2, SLCO2B1, TMEM200A, BMP2, CYP2S1, IFI16, PARP6, AREG, NBL1,
VIL1, ABCC3, KLK5, GCNT3, IFI27, TFF2, DAB2, RNASE1, PROX1, ALDOB, LINC03040, LGR6, MUC1, RNASE6, BMP4, GPR39, IGFBP4, TNFRSF6B, PSORS1C1, CDHR1, WT1, S100A10, SLC26A3, PLAU, C4BPB,
COL17A1, CYP4F12, ILDR1, PPP1R14D, NID1, SATB1, TMEM176B, RUNX3, GRM8, ADPRH, SLC35D3, PRAP1, ARSL, GPA33, RRN3P1, SFRP2, MYO1A, FXYD5, KLK1, USH1C, CTSE, TMEM216, DHRS9, CLDN1, FBP1,
RUNX1, ASCL2, ERN2, PSORS1C2, UCP2, A1CF, TMSB4X, CD55, MMP14, FOXC1, TMPRSS4, CFI, CYP2B6, IGFN1, RFLNA, SULF2, SLC25A43, INPP5D, DMBT1, SPRY2, GABRE, C10orf105, LOC100129316, LAMC2, EMP1,
DEPDC7, SLC38A5, LPAR5, FABP2, SLC16A5, ALDH7A1, PDX1, ITGB6, SEC16B, AGR3, F3, QPCT, WNT5B, CT45A5, VSNL1, VSIG2, RBMS1, GIPC2, PLIN2, XYLT1, CEACAM1, STON1-GTF2A1L, SYK, SRPX2, S100A16,
EDAR, IL33, KLK6, CCRL2, PDK4, CBLN2, TGFBR2, THBD, SPON1, PTPRH, MDFI, LRRC66, FHL2, IGFBP7, BGN, CEMIP, CLIC5, PRR5L, SLAMF6, PLA2R1, XK, IFITM1, ABLIM2, PIP5K1B, JAML,
AMPD1, GJB5, ZFP3, CARD16, PRSS33, ITPRIPL2, SELPLG, KPNA7, ACSS1, SFN, SLC39A5, CYP3A7, CYP27A1, SHISA6, RIN3, RNF183, SFTA2, B3GNT5, PROM1, CD53, GABRG3, SLC2A10, HOXB3, CASP1, SPARC,
ADGRF1, NYNRIN, LY6G5C, PI3, SH3RF2, TMPRSS3, LINC01559, SAA1, PPP1R1B, ACTG2, INPP1, CXCL17, GRIN2D, MSX2P1, PLCXD3, RNF212, RPL39L, CCND2, CLDN2, SLC6A14, PREX1, DUOX2, GPR87, HRH1, BHLHE41,
CFTR, LOC284578, MST1R, SDR16C5, KCNE3, LCK, FUT3, ARMCX1, IL2RG, CD14, ADGRF4, ACE, KIT, LRRC32, MYL9, ALDH3A1, HEPH, GPR132, TGFB1, ZNF311, CNTN5, JMJD7-PLA2G4B, POF1B, ACY3, ANXA2P2,
BACE2, HOXA3, TTTY6B, TM4SF20, GOLGA7B, TCEAL2, CD74, S100P, CTSS, IHH, HOXA9, HLA-DQA1, LAMB3, PARM1, MUC20, PLTP, GNG2, HOXA7, EPSTI1, NNT, TRIB2, AMY2B, KRT17, RTP4, EGR1,
HNRNPA3P1, GNA15, PLOD2, BATF2, ANO1, CDHR5, LY6G6C, ZNF826P, KRT14, MYBPC3, SUSD3, VCAM1, STING1, PWWP3B, SERPINF2, FMO3, EFEMP1, TFCP2L1, GALNT12, CDK6, FGF18, ZNF630, HSPA1A, IGF2BP2, EVX1,
TLE4, ATF7IP2, TRHDE, C2, HLA-DRA, CYP24A1, KRT20, MLXIPL, GBP2, SOD3, GAP43, OR5B2, RBP4, SLCO3A1, TFCP2, TRIM10, FREM1, RNF186, EPHA6, AMPD3, DUOXA2, BCL11A, HCG26, HLA-DRB1, CTNNA3,
FPR3, GNAI1, TREH, CX3CL1, CRISP3, CYSLTR1, MYOF, PIWIL4, PAX8, RBP2, TRIL, UNC93A, CDH3, GBP1, MYOM3, S100A14, SAMD9L, ARL17B, BASP1, S100B, ECM1, LGALS9C, AKR1C3, SERPINA1, HOTAIR,
HYI, NT5E, ECHDC1, OSBPL7, BCL2L15, SPAG16, TMT1B, NPNT, HAL, HCK, ICAM4, LINC01512, SEMG1, WFDC12, PKP1, LRP4, TENT5A, DACH1, NSUN7, DOCK11, SALL4, ZNF69, POU2F2, MMP17, SEMA3D,
SLC5A9, HLA-DRB5, UNC5C, PCDH20, PLEKHA4, GBP3, TRAF1, TM4SF1, CRIPTO, HHLA2, DBNDD2, HUNK, OR52N2, PTTG3P, WNK4, IL18, C20orf202, CERKL, LAT, GPRIN3, CXXC4, CNN3, ELMO1, UGT2B11, MX2,
VGLL3, NOS3, IL22RA1, CDH18, ATOH1, IFITM2, INAVA, STRA6, ASCL4, BTBD16, EPHA5, ERP27, INSC, SOSTDC1, ZNF534, FMO2, GPR35, KCNK15, GRAMD1B, CKMT2, C1QTNF1, TKTL1, SOX9, LMOD3, PCK1,
PLSCR1, UPK1A, BNIP5, SDR9C7, CLDN11, CPVL, NFATC2, TDRD6, HOXB7, PTGS2, HSD3BP4, SACK1B, TFF3, STAT6, PRSS1, FCGRT, HLA-DPB1, ADAMTS9, CHST4, SLC26A8, NCCRP1, SLC3A1, PLB1, SDR42E1, ASB9
